Organism: Rattus norvegicus
Source: Enrichr library TG GATES 2020
Set type: genes differentially expressed in rat or human cells and tissues after a compound
Resource: https://toxico.nibiohn.go.jp/english/

Genes (119):
- Kank2 (KN motif and ankyrin repeat domains 2)
- Nr1i2 (nuclear receptor subfamily 1, group I, member 2)
- Gramd4 (GRAM domain containing 4)
- Stk24 (serine/threonine kinase 24)
- Dscc1 (DNA replication and sister chromatid cohesion 1)
- Mthfr (methylenetetrahydrofolate reductase)
- Acly (ATP citrate lyase)
- Rnf125 (ring finger protein 125)
- Nacc2 (NACC family member 2)
- Gadd45a (growth arrest and DNA-damage-inducible, alpha)
- Igll2 (immunoglobulin lambda like polypeptide 2)
- Klf9 (KLF transcription factor 9)
- Nusap1 (nucleolar and spindle associated protein 1)
- Topbp1 (DNA topoisomerase II binding protein 1)
- Sult2b1 (sulfotransferase family 2B member 1)
- Col8a1 (collagen type VIII alpha 1 chain)
- Rapgef4 (Rap guanine nucleotide exchange factor 4)
- Tlcd4 (TLC domain containing 4)
- Bbs2 (Bardet-Biedl syndrome 2)
- Cdk2ap2 (cyclin-dependent kinase 2 associated protein 2)
- Ltbp4 (latent transforming growth factor beta binding protein 4)
- Sgms1 (sphingomyelin synthase 1)
- Cenpk (centromere protein K)
- Por (cytochrome p450 oxidoreductase)
- Ehhadh (enoyl-CoA hydratase and 3-hydroxyacyl CoA dehydrogenase)
- Plcxd2 (phosphatidylinositol-specific phospholipase C, X domain containing 2)
- Cyp26b1 (cytochrome P450, family 26, subfamily b, polypeptide 1)
- Acot2 (acyl-CoA thioesterase 2)
- Crat (carnitine O-acetyltransferase)
- Gpd2 (glycerol-3-phosphate dehydrogenase 2)
- Psip1 (PC4 and SRSF1 interacting protein 1)
- Krt19 (keratin 19)
- Rab30 (RAB30, member RAS oncogene family)
- Uhrf1 (ubiquitin-like with PHD and ring finger domains 1)
- Lox (lysyl oxidase)
- Nim1k (NIM1 serine/threonine protein kinase)
- Per2 (period circadian regulator 2)
- Cpt2 (carnitine palmitoyltransferase 2)
- Cyp17a1 (cytochrome P450, family 17, subfamily a, polypeptide 1)
- Cyp4a1 (cytochrome P450, family 4, subfamily a, polypeptide 1)
- Sdc1 (syndecan 1)
- Hes6 (hes family bHLH transcription factor 6)
- Tp53i13 (tumor protein p53 inducible protein 13)
- Aqp8 (aquaporin 8)
- Abcc4 (ATP binding cassette subfamily C member 4)
- Slc25a32 (solute carrier family 25 member 32)
- Gde1 (glycerophosphodiester phosphodiesterase 1)
- Plin2 (perilipin 2)
- Mest (mesoderm specific transcript)
- Sds (serine dehydratase)
- Eci1 (enoyl-CoA delta isomerase 1)
- Gucy1b2 (guanylate cyclase 1 soluble subunit beta 2)
- Hamp (hepcidin antimicrobial peptide)
- Ppm1k (protein phosphatase, Mg2+/Mn2+ dependent, 1K)
- Klhl25 (kelch-like family member 25)
- Cimap1b (ciliary microtubule associated protein 1B)
- Pex11a (peroxisomal biogenesis factor 11 alpha)
- Nceh1 (neutral cholesterol ester hydrolase 1)
- Angptl4 (angiopoietin-like 4)
- Sik2 (salt-inducible kinase 2)
- Ppcs (phosphopantothenoylcysteine synthetase)
- Id4 (inhibitor of DNA binding 4)
- Dact2 (dishevelled-binding antagonist of beta-catenin 2)
- Tfrc (transferrin receptor)
- Etv3 (ETS variant transcription factor 3)
- Hacl1 (2-hydroxyacyl-CoA lyase 1)
- Irs2 (insulin receptor substrate 2)
- Got1 (glutamic-oxaloacetic transaminase 1)
- Plxna2 (plexin A2)
- Slc22a5 (solute carrier family 22 member 5)
- Pdp2 (pyruvate dehydrogenase phosphatase catalytic subunit 2)
- Sez6 (seizure related 6 homolog)
- Irs3 (insulin receptor substrate 3)
- Ifi44l (interferon-induced protein 44-like)
- Otub2 (OTU deubiquitinase, ubiquitin aldehyde binding 2)
- Nr1i3 (nuclear receptor subfamily 1, group I, member 3)
- Vnn1 (vanin 1)
- Ech1 (enoyl-CoA hydratase 1)
- Inhba (inhibin subunit beta A)
- LOC102550606
- Pnpla3 (patatin like domain 3, 1-acylglycerol-3-phosphate O-acyltransferase)
- Rab40b (Rab40b, member RAS oncogene family)
- Exo5 (exonuclease 5)
- Creld2 (CRELD disulfide isomerase 2)
- Slc25a15 (solute carrier family 25 member 15)
- Crot (carnitine O-octanoyltransferase)
- Pcsk9 (proprotein convertase subtilisin/kexin type 9)
- Ablim3 (actin binding LIM protein family, member 3)
- Zwilch (zwilch kinetochore protein)
- Pdk4 (pyruvate dehydrogenase kinase 4)
- Hsd17b6 (hydroxysteroid (17-beta) dehydrogenase 6)
- Pptc7 (protein phosphatase targeting COQ7)
- Fxyd1 (FXYD domain-containing ion transport regulator 1)
- Acot3 (acyl-CoA thioesterase 3)
- Eva1a (eva-1 homolog A, regulator of programmed cell death)
- Fitm2 (fat storage-inducing transmembrane protein 2)
- Acot4 (acyl-CoA thioesterase 4)
- Mbnl2 (muscleblind-like splicing regulator 2)
- P2ry2 (purinergic receptor P2Y2)
- Ptprf (protein tyrosine phosphatase, receptor type, F)
- N4bp1 (Nedd4 binding protein 1)
- Dram1 (DNA-damage regulated autophagy modulator 1)
- Epha2 (Eph receptor A2)
- Hectd1 (HECT domain E3 ubiquitin protein ligase 1)
- Mcm6 (minichromosome maintenance complex component 6)
- Decr1 (2,4-dienoyl-CoA reductase 1)
- Mybl1 (MYB proto-oncogene like 1)
- LOC102554796
- Impa2 (inositol monophosphatase 2)
- Ptgis (prostaglandin I2 synthase)
- LOC102546784
- Hsdl2 (hydroxysteroid dehydrogenase like 2)
- Map4k4 (mitogen-activated protein kinase kinase kinase kinase 4)
- Xiap (X-linked inhibitor of apoptosis)
- Smad3 (SMAD family member 3)
- Tom1l2 (target of myb1 like 2 membrane trafficking protein)
- Slc25a42 (solute carrier family 25, member 42)
- Acot12 (acyl-CoA thioesterase 12)
- Klf11 (KLF transcription factor 11)

Set: 3hr rosiglitazone maleate
